Gene set: K562 DIVALPROEX SODIUM 100NM 24H
Species: Homo sapiens
Database: Enrichr library Sciplex Drug Perturbation Signatures 2025
Set type: genes differentially expressed after treatment with a drug or compound
Resource: https://jaspar.elixir.no/

Up-regulated or higher (498):
ABCE1, ABCF2, ABHD18, ACACA, ACOT9, ACTR2, ADAMTSL4, ADD3, AFG1L, AFTPH, AGPAT3, AHNAK, AIG1, AKR1B10, AKR1C2, ALDH1A1, ALDH1A2, ALDH3A1, ANKIB1, ANKMY2, ANKRD17, ANLN, ANO8, ANP32A, ANTXR2,
ANXA11, APOBEC3C, ARFGEF1, ARHGAP18, ARHGAP6, ARID1A, ARID3B, ARID4B, ASAP1, ASH2L, ASXL2, ATG5, ATG7, ATP11B, ATP13A3, ATP1A4, ATP2A2, ATP5F1A, ATP6V1E1, BAZ1B, BAZ2B, BBX, BCL7C, BDP1, BIRC6,
BSG, BTAF1, BTG1, C2CD5, CA12, CAB39, CALU, CAP1, CBFA2T2, CCDC138, CCDC85B, CCNF, CCNI, CCT3, CCT6A, CDK6, CDKAL1, CENPP, CEP350, CERS2, CES2, CHAF1A, CHCHD10, CHID1, CHPT1,
CIRSR, CLCN3, CLIP1, CLIP2, CNTNAP2, COG5, COMMD1, COPZ1, CORO2A, COX5B, COX6C, CPEB4, CPED1, CPSF4, CR1L, CRADD, CRKL, CSNK2A2, CSPP1, CST3, CUL1, CWC22, CYB5B, CYBRD1, CYRIB,
CYSTM1, DAZAP1, DBN1, DCAF1, DCAF6, DDI2, DDR2, DDX23, DESI2, DHCR24, DHX16, DMAP1, DMD, DNAJB11, DNAJB6, DNAJC1, DNAJC5, DNAJC6, DNPEP, DOCK9, DRC8, DST, DYNLL1, DYRK1A, ECT2,
EDARADD, EIF2AK3, EIF2S2, EIF2S3, ELL2, ENOSF1, EPN1, ERC1, ESYT1, ESYT2, ETNK1, EXOSC10, EZH2, FAM13A, FAM193A, FANCA, FBH1, FBXO3, FBXO8, FBXW11, FCHSD2, FER, FGF13, FHIT, FKBP14,
FLNA, FLOT1, FLOT2, FLVCR1, FOSL1, FRYL, FTH1, FTL, FUS, FUT8, FXYD5, FYCO1, GALNT5, GAPDH, GAR1, GDA, GFOD1, GLYAT, GLYR1, GMPS, GNB1, GNGT1, GOLGA3, GOLM2, GOLPH3,
GPATCH8, GPD2, GPHN, GPR137, GPX2, GRB10, GSE1, GSTK1, GTF2F2, GTF3C4, GULP1, HBA1, HBA2, HBG1, HBG2, HDAC1, HDGFL2, HEATR1, HIVEP3, HMGA1, HMGCS1, HNRNPC, HSPG2, HUWE1, IARS1,
IER2, IFNGR1, IGF2BP1, IGFBP4, ILF2, IMMP2L, IPO9, ITSN1, JAK2, JMJD1C, KANSL3, KAT2B, KDELR1, KDM1A, KDM5A, KDM6A, KDM7A, KIAA0319L, KIDINS220, KIF13B, KIFC3, KLHL18, KLHL27, KMT2A, KMT2D,
KPNA6, KRT18, KRT8, KRT81, LAPTM4B, LASP1, LDHA, LMAN2, LMNA, LOC112694756, LPAR5, LPIN1, LRIF1, LRRC23, MACF1, MAML1, MAP2K1, MAP3K5, MAPK8, MARCHF5, MARCHF6, MBNL2, MBOAT1, MEF2C, MELK,
MICAL3, MICOS10, MICU1, MLLT10, MOSMO, MPP2, MRPL1, MYO1E, MYO9A, N4BP2L2, NAA15, NCOA6, NCOR1, NDUFS4, NEBL, NEMF, NFATC2IP, NFE2, NFIA, NIBAN1, NKTR, NME7, NOC4L, NOD1, NOSIP,
NPIPB4, NPM1, NQO2, NR6A1, NSRP1, NUCB2, NUDCD3, NUP153, NUP62, NVL, ODF2, OGDH, OSBPL8, OXNAD1, P2RX1, PA2G4, PAFAH1B1, PCDH9, PCMT1, PDLIM5, PDS5A, PGRMC2, PHACTR2, PHF14, PHIP,
PHKB, PHTF2, PI4KA, PIBF1, PIGN, PIGU, PIGX, PITPNA, PLEKHA5, PMS1, POC1B, POLG2, PPP2R5C, PRIM2, PRKAR1B, PROS1, PRR12, PRRC2C, PTGER3, PTGES2, PTGES3, RAB27A, RAB3GAP1, RAB40C, RAP1A,
RAPGEF1, RBBP4, RBFOX2, RBM15, RBM6, RGS10, RHBDD2, RIC8B, RICTOR, RIPOR3, RLF, RNF38, RPAP2, RPL12, RPL13A, RPL18, RPL35A, RPL7A, RPLP0, RPS10, RPS19, RPS21, RPS6, RPS6KA3, RPS6KA5,
RPS6KB1, RPS8, RSF1, RSPH3, RSU1, RUNX1, S100PBP, SBNO1, SCAP, SCML2, SDAD1, SDHB, SEC16A, SELENOT, SEPTIN6, SET, SF3B3, SFMBT2, SFPQ, SFSWAP, SFXN1, SFXN2, SGMS1, SIL1, SINHCAF,
SIRAL2, SKP1, SLA2, SLC23A1, SLC25A21, SLC2A13, SLC35E3, SLC38A1, SLC39A9, SLC6A6, SLC71A2, SLTM, SMAD2, SMG7, SMYD3, SNCA, SND1, SNRPD2, SNX9, SOAT2, SORT1, SOS1, SOX6, SPAG9, SPATS2,
SPC25, SPNS1, SPPL2B, SPRED2, SRRM1, SRRM2, SRSF11, STAT3, STAT5B, STMN3, STON2, STXBP5, SUGP1, SUMO2, SUPT3H, SUPV3L1, SUZ12, TASOR2, TBC1D15, TCF12, TET1, TFRC, TGFB1, TGOLN2, THADA,
THSD4, TIMP1, TM9SF2, TMC6, TMCO1, TMEM120B, TMEM135, TMEM230, TMEM258, TMOD1, TNFRSF1B, TOMM20, TOP1, TOX4, TPI1, TRAF3, TRAPPC11, TRIM14, TRIP4, TSC22D2, TSPAN5, TUBA1B, TUBGCP2, TXNDC12, TXNIP,
TXNRD1, TYK2, UBAP1, UBE2M, UBE2R2, UBE3C, UBR2, UGDH, UGGT2, UNC13D, UNK, UPF2, URB1, USP45, USP49, USP9X, VEZT, VPS33B, VPS35, VPS72, WAC, WASHC5, WDHD1, WDR70, WIPF2,
WT1, XPO1, XPO6, XRN1, YES1, YWHAE, ZBTB2, ZC3H7B, ZCCHC7, ZFAND3, ZFP36L1, ZFPM1, ZGRF1, ZMYM4, ZNF160, ZNF3, ZNF33A, ZNF586, ZNF609, ZNF644, ZNF652, ZNF804B, ZYG11B

Down-regulated or lower (500):
UBR4, AKAP8L, ZNF800, TRAM2, TAPBP, RBMX, FAM178B, POLR1A, SLC19A1, TAF1, UBE4B, PTPRJ, RFWD3, LIMS1, DNAJC2, UBR5, VPS8, SEC31A, RHOBTB3, PLOD1, DOCK11, HDLBP, ZNF804A, UBE2J2, TNPO1,
CFDP1, WTAP, MTCH2, NDUFA5, RPTOR, MBNL1, SS18L1, ITPR1, SAMSN1, PTPN12, TAF12, MBOAT2, CEP85, CLASP2, UBA2, AP1G1, DCTN4, XRN2, CDK19, ZNF846, RPS6KC1, YIPF6, WRN, PHF20, RSRC1,
PLD3, PRMT3, RPL14, DPP8, VIM, PPM1F, VMP1, ATP13A2, CALN1, BLTP2, TTC1, RAPGEF2, MYO1D, DNMT1, ABL2, SCN9A, VDAC1, RALY, ADAM10, MTX2, SLC7A11, ASH1L, CMTM4, MARF1, STT3B,
DCP2, PTK2, SCD, PDZD8, MYDGF, H4C8, RCC1L, LETM1, WDR33, AP1B1, ATP5F1B, MSI2, TXK, ERI1, DYNC2I1, SCMH1, RBM39, SCAND3, MPC1, DIS3L2, WWP2, MTREX, LRP12, POT1, RINT1,
UBE3A, CTDSPL2, TRIP12, NSD3, BOD1L1, SETDB1, RAB31, AMBRA1, UBA6, MMP12, XPR1, MPV17, LRP8, LRPAP1, GRB2, DDX10, SORBS1, ARL15, ASXL1, SSR4, CANX, TTLL11, SH3GLB1, TPR, CNKSR3,
ATP6V0E1, ANO10, POLR3A, IGBP1, NUMB, SPTBN1, USP32, TAF4B, UBR1, RBM3, ELOF1, SRSF3, HSPA9, MED13L, CCDC93, MAP3K4, GATA1, RAD51B, PPP2R2A, PRP4K, MAP1B, CEP85L, NR3C1, MTOR, TOM1L2,
UIMC1, MECP2, TTC3, H2AC6, NUP210, FAM168A, CDK13, SSBP2, ST8SIA6, LARP1, BNIP3L, AP3B1, KIF2A, EIF4G3, PLEKHB2, RSRP1, ITSN2, FAM117A, SRPK2, HSPA5, HDAC8, CD2AP, NUDC, ENO1, KDM2A,
RIPK1, DGLUCY, HNRNPM, MARK2, EEF1D, RERE, ZDHHC7, PLCL1, METTL16, SHPRH, VAPA, ZNHIT6, TRPM7, LYN, KLHL22, RFX3, PKN2, RAB3GAP2, CREB5, FNBP1, RNASE3, CENPF, DLG1, RREB1, ADGRV1,
MRPS27, TBL1XR1, ZMYM2, STK24, H2BC8, SUMF2, GPHRA, TNFAIP8, RPS18, PCSK7, TIMM23, KIF13A, CNOT4, DNAJC7, BLTP1, UBE2Z, REEP3, GSTCD, NSD2, ZNF638, PPTC7, SERPINA2, LRBA, ZFYVE28, EHBP1,
CFAP251, ZC3HAV1, PROC, PDXK, AGO2, ZNF518A, FBXL5, RNF24, DCAF10, KANSL1, SLC25A2, KHSRP, FKBP5, ZNF592, TIMM9, MBD5, ADARB1, RABGAP1L, AVL9, KHDC4, DTL, ATF7IP2, RPRD1A, HSP90B1, AK8,
TSLIG1, POLE2, DDX1, SPG11, ATG10, BCAT1, AFF1, UBE2H, BAZ1A, FAM13B, DNAJB14, CCNY, MTDH, CEP135, SCAMP1, DENND4A, CNOT10, FBXO28, NPRL3, OSBPL3, RFX2, MTCL2, AGO3, VPS13B, TAF15,
PICALM, RTF1, FAF2, ACBD3, CHST11, HOMER1, ERBIN, ACSL4, SMARCC1, RPL23, PIK3CB, ZCCHC8, NLRP1, GLUL, FAF1, DOCK8, SCLT1, ANKRD10, TNPO2, TRIM37, HACD3, DENND1A, DNAJC11, STRN, PRDM10,
FBXO42, AGAP1, RPL36, YWHAG, PHACTR4, GATA3, TRAPPC8, EPRS1, NDUFV3, HMGCR, SETX, BMP2K, VPS13C, DUSP16, TANGO6, TBC1D20, SMIM44, REV3L, KIF18A, FAM168B, RAD17, SKI, ARHGAP21, KHDRBS1, USP33,
MOB1B, SFTPA2, UBXN7, PHC3, FRS2, KCNQ5, SLC6A8, BPTF, DLGAP3, PPP2CB, GALNT15, PDIA6, RNF213, RHPN2, SNX2, ADAMTS3, EMC3, TK1, CHD9, EXOC4, CBFB, TNKS, AAK1, BST2, TPM4,
TPGS2, PSMD5, NAP1L1, PPA1, SLAIN2, SEMA3A, NCOA3, MCPH1, OPA3, AKAP9, TP53BP2, GABRG3, YLPM1, PSMA1, SLC1A5, UBE2E1, IGF2BP2, ZNF175, C2CD3, SSR2, ADCY7, PKP4, PPIP5K2, PBRM1, MUSK,
E2F3, GPC5, COA1, OSBPL6, WAPL, RPL28, YIPF4, GANAB, PNISR, GAK, CYP20A1, UBE2K, SLF1, TRAK1, ETF1, SON, LTBP1, PACSIN2, NALF1, NFAT5, CTNNA1, TYW1, RELN, ZNF706, PCM1,
CNOT9, FBXL13, IKZF1, ELOVL6, NOL10, ATAD3A, PARG, ADIPOR2, TENM1, IGF2R, ZDHHC14, PACS1, RACK1, CAMKMT, MAML2, NRIP1, OSBPL9, CD44, MED13, CTDSPL, CALR, SREBF2, SEPTIN11, AP2B1, SSRP1,
VPS29, STAU2, SERF2, METAP1D, MICAL2, DARS1, MOB3B, PRKRIP1, DSTYK, ADGRB3, ALKBH5, CPSF6, EFCAB14, ZNF148, ASPM, ZNF407, IGF1, NDUFAF6, SNAP29, CUL3, NOP58, TANC2, TMEM131, EIF3H, MBTD1,
RTN3, ACBD6, WWP1, ARB2A, MITF, YARS1, NAMPT, TPST2, ACSM3, SLC39A6, MYO18B, NFE2L2, ABO, FANCD2, ZFPM2, ZC3HC1, METTL15, XRCC2, WDFY2, BTBD9, KMT2C, GAN, RPRD1B, MAST2, SEC23A,
SEPTIN9, PTH2R, SPIDR, ERI3, ELOVL5, HLCS, ZNF496, CUX1, PRPF8, EYA3, GLB1, ZMYND8, GNPDA1, FZR1, AP3D1, IMMT, SMARCA4, CELF1, STRBP, NEDD4, UBE2G1, ATXN2, RYBP, NPAT, DDX46
